# CPC014 MCF7 6H-BRD-K69852452-10.0

Organism: Homo sapiens
Source: Enrichr library LINCS L1000 Chem Pert
Set type: genes differentially expressed after treatment with a drug or compound
Resource: https://clue.io/

Up-regulated or higher (313):
CRCP, DICER1, TMEM50B, XRCC4, HLF, CDC40, ATP2B3, CASP6, PKP3, BIRC7, GTF3C2, EPOR, HOXA1, SIRT3, CCDC59, APBA1, RPA2, ZC3H7B, CACYBP, BHMT, ENDOU, HERC6, PPCDC, SLC14A2, STIMATE,
HSP90B1, RNMT, CRY2, SMC1A, NUSAP1, BTN2A2, SNHG32, KANSL2, SYNGR3, FBXL12, HACD3, ARHGAP35, FOXJ2, BBX, CAPN10, PKLR, FAM168B, APPBP2, CPD, HNF4G, AKR1C2, ARID1A, ARHGEF3, BIN2, HACL2,
MAST2, GRN, ATP2B1, GLP2R, FOXC2, FZD3, ITGA4, CHMP1B, CACNG4, GDI2, ANXA2P1, CPNE6, CENPI, ATP11A, TBC1D1, ABCF2, ASB1, EIF1AX, BAIAP2, ARRB2, CD44, CHD8, CLN3, AKAP8L, NOTCH1,
CST8, ATG4B, ACSBG1, CILP, DCC, ASIC2, FBXO21, ADAM17, H4C4, B3GALT1, UTP14A, PRCP, ACTG1, PRAF2, HSPB1, CEP72, COPZ2, COLGALT2, GRM1, PTK2B, GPR22, CACNG5, DLEC1, CEP76, FAAP100,
CACNA1F, G3BP2, CHRNA9, JPT2, AMZ2, FAH, ART1, CHRD, HCRT, TRIM13, SMARCD2, ANKRD10, YJU2, CRKL, RER1, GOLGA2, CYLD, MAGEB2, POU5F1P4, CD84, CRTC3, CLDN7, EGFR, AKAP9, COBL,
ADAP2, GPR107, C5, PRDX1, ITGB3, GNAS, IGSF9B, MIA2, FAM153A, ARIH1, TAF4, CYP3A7, MTTP, ATP2C1, BTD, ATRX, ALDH3A1, MAP2K2, AASS, CA4, CCR9, BAP1, RITA1, ASRGL1, EIF2B3,
PCLAF, CTSS, ASMTL, ADH5, FOXO1, FGF8, CA12, PPIL2, KAT6A, ATP6V0A1, APOE, HIGD2A, DSG2, COL1A1, GYG2, KLHL21, AP2S1, CFH, CDHR1, BRWD1, ANXA2P2, ANKRD12, FGF5, HMGA2, BCLAF1,
SH3BP5, ARHGAP33, IKBKB, ADRA2A, KNL1, HNRNPD, AMT, ZNF586, ATP6V0A2, NALF1, DDX28, TCERG1, DTL, IGF2R, PRKAG2, SPACA9, KATNB1, APOO, HLA-DOA, GPC1, BATF, UBQLN2, COG7, CCKAR, ADAM22,
ATP5F1C, SOX11, ATP1A1, ESR1, CNPY2, CEACAM1, DBH, AQP8, AMDHD2, ARL4C, ALDOB, CCHCR1, DPYSL3, PLCE1, HEMK1, CTRB2, UBE3B, CACNA1I, HAUS5, ADAM12, COX16, IKBKE, NREP, GRIK2, OR10H2,
CEP68, ENSA, LHPP, DCLK1, CCL25, DNAJB1, C11ORF48, FSCN1, EN1, AURKA, SLC25A13, SLC27A3, GABRB3, AKR1B1, TLCD3A, CPS1, APEH, AQP1, C6orf47, AK2, STK38, HCFC2, ERLIN1, BSPRY, C11orf71,
NOP16, DPM2, LOXL1, ATN1, CNPPD1, CALM3, C2orf42, PTPN18, TRDN, ATP6V1E1, FBL, LAP3, ABCA5, GULP1, HDAC6, CNTN1, HNRNPAB, FOSL2, CLU, GLRX3, GNA11, RBM6, REG1CP, MPIG6B, PAN2,
CDH15, HAS1, FAM149B1, EDEM3, CAPZA2, REEP4, CIAO3, REEP5, VWA7, DNMT3L, ARL6IP1, FAIM, FDFT1, CEP85, NPEPL1, SMNDC1, C3AR1, UBE2C, ARHGAP28, TNK2, ETV2, CDK13, ADAM23, CYTH1, ARHGAP19,
CHD7, ERG, ATP2B4, DUSP5, NABP1, ADCYAP1, KIRREL1, GTF2E2, EP300, BCR, HIRA, TCP10L3, MYOZ2

Down-regulated or lower (129):
- AAMDC (adipogenesis associated Mth938 domain containing)
- ADGRL4 (adhesion G protein-coupled receptor L4)
- ADK (adenosine kinase)
- AGPAT1 (1-acylglycerol-3-phosphate O-acyltransferase 1)
- ALDH9A1 (aldehyde dehydrogenase 9 family member A1)
- ALDOA (aldolase, fructose-bisphosphate A)
- ALDOC (aldolase, fructose-bisphosphate C)
- ANK1 (ankyrin 1)
- AP1S2 (adaptor related protein complex 1 subunit sigma 2)
- APAF1 (apoptotic peptidase activating factor 1)
- APMAP (adipocyte plasma membrane associated protein)
- ARID3B (AT-rich interaction domain 3B)
- ARID5B (AT-rich interaction domain 5B)
- ARIH2 (ariadne RBR E3 ubiquitin protein ligase 2)
- ASB1 (ankyrin repeat and SOCS box containing 1)
- ASMT (acetylserotonin O-methyltransferase)
- ATP2A3 (ATPase sarcoplasmic/endoplasmic reticulum Ca2+ transporting 3)
- ATP5PO (ATP synthase peripheral stalk subunit OSCP)
- ATP6V0C (ATPase H+ transporting V0 subunit c)
- B9D1 (B9 domain containing 1)
- BAD (BCL2 associated agonist of cell death)
- BCAR3 (BCAR3 adaptor protein, NSP family member)
- BCL6 (BCL6 transcription repressor)
- BEND5 (BEN domain containing 5)
- BRD4 (bromodomain containing 4)
- CAB39L (calcium binding protein 39 like)
- CACNA1I (calcium voltage-gated channel subunit alpha1 I)
- CACNA1S (calcium voltage-gated channel subunit alpha1 S)
- CACNA2D1 (calcium voltage-gated channel auxiliary subunit alpha2delta 1)
- CALM1 (calmodulin 1)
- CASP3 (caspase 3)
- CCDC33 (coiled-coil domain containing 33)
- CCDC40 (coiled-coil domain 40 molecular ruler complex subunit)
- CCR4 (C-C motif chemokine receptor 4)
- CCT7 (chaperonin containing TCP1 subunit 7)
- CD3G (CD3 gamma subunit of T-cell receptor complex)
- CD4 (CD4 molecule)
- CDC14A (cell division cycle 14A)
- CDC14B (cell division cycle 14B)
- CDC34 (cell division cycle 34, ubiquitin conjugating enzyme)
- CEP104 (centrosomal protein 104)
- CHFR (checkpoint with forkhead and ring finger domains)
- CIITA (class II major histocompatibility complex transactivator)
- CLEC1B (C-type lectin domain family 1 member B)
- CLUL1 (clusterin like 1)
- COCH (cochlin)
- COPB2 (coat protein complex I subunit beta 2)
- CREBBP (CREB binding lysine acetyltransferase)
- CTNNA1 (catenin alpha 1)
- CTSE (cathepsin E)
- CTTN (cortactin)
- CYP4A11 (cytochrome P450 family 4 subfamily A member 11)
- DAXX (death domain associated protein)
- DCP1A (decapping mRNA 1A)
- DCPS (decapping enzyme, scavenger)
- DDB2 (damage specific DNA binding protein 2)
- DEGS1 (delta 4-desaturase, sphingolipid 1)
- DRD2 (dopamine receptor D2)
- DYRK1B (dual specificity tyrosine phosphorylation regulated kinase 1B)
- EFCAB14 (EF-hand calcium binding domain 14)
- EGFR (epidermal growth factor receptor)
- EHD2 (EH domain containing 2)
- EIF1 (eukaryotic translation initiation factor 1)
- ELMO1 (engulfment and cell motility 1)
- ENPP1 (ectonucleotide pyrophosphatase/phosphodiesterase 1)
- EPS15 (epidermal growth factor receptor pathway substrate 15)
- EPS8L2 (EPS8 signaling adaptor L2)
- ERG28 (ergosterol biosynthesis 28 homolog)
- ETF1 (eukaryotic translation termination factor 1)
- EYA2 (EYA transcriptional coactivator and phosphatase 2)
- FAU (FAU ubiquitin like and ribosomal protein S30 fusion)
- FEZ2 (fasciculation and elongation protein zeta 2)
- FGFR2 (fibroblast growth factor receptor 2)
- FZD9 (frizzled class receptor 9)
- FZR1 (fizzy and cell division cycle 20 related 1)
- GABBR2 (gamma-aminobutyric acid type B receptor subunit 2)
- GGA1 (golgi associated, gamma adaptin ear containing, ARF binding protein 1)
- GH1 (growth hormone 1)
- GLRX3 (glutaredoxin 3)
- GNA12 (G protein subunit alpha 12)
- GNAL (G protein subunit alpha L)
- GNPAT (glyceronephosphate O-acyltransferase)
- GPAA1 (glycosylphosphatidylinositol anchor attachment 1)
- GPC4 (glypican 4)
- GRIK3 (glutamate ionotropic receptor kainate type subunit 3)
- GUCA2B (guanylate cyclase activator 2B)
- H1-1 (H1.1 linker histone, cluster member)
- H2BC8 (H2B clustered histone 8)
- HAND2 (heart and neural crest derivatives expressed 2)
- HIF1AN (hypoxia inducible factor 1 subunit alpha inhibitor)
- HLA-DRA (major histocompatibility complex, class II, DR alpha)
- HROB (homologous recombination factor with OB-fold)
- HUNK (hormonally up-regulated Neu-associated kinase)
- HUS1 (HUS1 checkpoint clamp component)
- IFFO1 (intermediate filament family orphan 1)
- IFIT5 (interferon induced protein with tetratricopeptide repeats 5)
- ISL1 (ISL LIM homeobox 1)
- ITGA7 (integrin subunit alpha 7)
- JADE2 (jade family PHD finger 2)
- JMJD6 (jumonji domain containing 6, arginine demethylase and lysine hydroxylase)
- KIF22 (kinesin family member 22)
- KRT8P12 (keratin 8 pseudogene 12)
- LIPA (lipase A, lysosomal acid type)
- LPCAT4 (lysophosphatidylcholine acyltransferase 4)
- LPGAT1 (lysophosphatidylglycerol acyltransferase 1)
- MARS1 (methionyl-tRNA synthetase 1)
- NRG1 (neuregulin 1)
- NRXN2 (neurexin 2)
- OXA1L (OXA1L mitochondrial inner membrane insertase)
- PFKL (phosphofructokinase, liver type)
- POP4 (POP4 ribonuclease P/MRP subunit)
- PRMT8 (protein arginine methyltransferase 8)
- PRUNE1 (prune exopolyphosphatase 1)
- PUM2 (pumilio RNA binding family member 2)
- QKI (QKI, KH domain containing RNA binding)
- RAB3GAP1 (RAB3 GTPase activating protein catalytic subunit 1)
- RPN1 (ribophorin I)
- SKIC2 (SKI2 subunit of superkiller complex)
- SLF2 (SMC5/6 complex localization factor 2)
- SPAG7 (sperm associated antigen 7)
- STAT5B (signal transducer and activator of transcription 5B)
- SUGCT (succinyl-CoA:glutarate-CoA transferase)
- TAOK2 (TAO kinase 2)
- TAT (tyrosine aminotransferase)
- TM4SF1 (transmembrane 4 L six family member 1)
- TMCO1 (transmembrane and coiled-coil domains 1)
- TMEM230 (transmembrane protein 230)
- TMEM268 (transmembrane protein 268)
- TOR1AIP1 (torsin 1A interacting protein 1)
